Pyridoxine_LS 180
Homo sapiens, Harmonizome dataset Tahoe Therapeutics Tahoe 100M Perturbation Atlas

Pyridoxine perturbation in LS 180 cell line (Tahoe Therapeutics)

Set type: drug perturbation
Association: gene-drug perturbation associations by differential expression of gene following drug perturbation
Measurement: gene expression by RNA-seq

Increased expression (100):
- ATP1B1 (ATPase Na+/K+ transporting subunit beta 1)
- MDM2 (MDM2 proto-oncogene)
- SLC7A11 (solute carrier family 7 member 11)
- VCL (vinculin)
- AREG (amphiregulin)
- GPHN (gephyrin)
- RPS12 (ribosomal protein S12)
- RPS2 (ribosomal protein S2)
- MYO1E (myosin IE)
- SLC12A2 (solute carrier family 12 member 2)
- TPT1 (tumor protein, translationally-controlled 1)
- CD55 (CD55 molecule (Cromer blood group))
- RPL26 (ribosomal protein L26)
- B2M (beta-2-microglobulin)
- ANKRD17 (ankyrin repeat domain 17)
- RPS8 (ribosomal protein S8)
- ZFAND3 (zinc finger AN1-type containing 3)
- RPL35A (ribosomal protein L35a)
- SOX9 (SRY-box transcription factor 9)
- EREG (epiregulin)
- FBXW7 (F-box and WD repeat domain containing 7)
- PIGR (polymeric immunoglobulin receptor)
- NFAT5 (nuclear factor of activated T cells 5)
- PTBP3 (polypyrimidine tract binding protein 3)
- ABHD2 (abhydrolase domain containing 2, acylglycerol lipase)
- GOLGA4 (golgin A4)
- RPS27A (ribosomal protein S27a)
- COG5 (component of oligomeric golgi complex 5)
- RPS3 (ribosomal protein S3)
- GDF15 (growth differentiation factor 15)
- GMDS (GDP-mannose 4,6-dehydratase)
- NEBL (nebulette)
- PUM2 (pumilio RNA binding family member 2)
- LIPH (lipase H)
- CDC42BPA (CDC42 binding protein kinase alpha)
- ATP2B1 (ATPase plasma membrane Ca2+ transporting 1)
- EPS8 (EGFR pathway substrate 8, signaling adaptor)
- MICAL2 (microtubule associated monooxygenase, calponin and LIM domain containing 2)
- SPTBN1 (spectrin beta, non-erythrocytic 1)
- TRIM2 (tripartite motif containing 2)
- ZFP36L2 (ZFP36 like 2 zinc finger CCCH-type)
- WDR43 (WD repeat domain 43)
- CD46 (CD46 molecule)
- EPCAM (epithelial cell adhesion molecule)
- ASCC3 (activating signal cointegrator 1 complex subunit 3)
- PKP2 (plakophilin 2)
- RPS21 (ribosomal protein S21)
- KLF6 (KLF transcription factor 6)
- NFIA (nuclear factor I A)
- KLF5 (KLF transcription factor 5)
- VMP1 (vacuole membrane protein 1)
- GSK3B (glycogen synthase kinase 3 beta)
- CSDE1 (cold shock domain containing E1)
- DNAJC5 (DnaJ heat shock protein family (Hsp40) member C5)
- PSME4 (proteasome activator subunit 4)
- PDLIM5 (PDZ and LIM domain 5)
- IARS1 (isoleucyl-tRNA synthetase 1)
- TPM3 (tropomyosin 3)
- PNN (pinin, desmosome associated protein)
- UBE2H (ubiquitin conjugating enzyme E2 H)
- FOXP2 (forkhead box P2)
- SENP6 (SUMO specific peptidase 6)
- MON2 (MON2 regulator of endosome-to-Golgi trafficking)
- ANK3 (ankyrin 3)
- PMM2 (phosphomannomutase 2)
- NCOR1 (nuclear receptor corepressor 1)
- EIF1 (eukaryotic translation initiation factor 1)
- AHCYL2 (adenosylhomocysteinase like 2)
- RPL18 (ribosomal protein L18)
- DSCAM (DS cell adhesion molecule)
- KDM7A (lysine demethylase 7A)
- USP6NL (USP6 N-terminal like)
- SLC20A2 (solute carrier family 20 member 2)
- NR4A1 (nuclear receptor subfamily 4 group A member 1)
- NARS1 (asparaginyl-tRNA synthetase 1)
- ZFAND6 (zinc finger AN1-type containing 6)
- SMAD2 (SMAD family member 2)
- TFRC (transferrin receptor)
- LRRFIP1 (LRR binding FLII interacting protein 1)
- PIP5K1B (phosphatidylinositol-4-phosphate 5-kinase type 1 beta)
- DDX5 (DEAD-box helicase 5)
- GTF2IRD1 (GTF2I repeat domain containing 1)
- KCNK1 (potassium two pore domain channel subfamily K member 1)
- IGFL2 (IGF like family member 2)
- COMMD10 (COMM domain containing 10)
- CTBP2 (C-terminal binding protein 2)
- ERGIC1 (endoplasmic reticulum-golgi intermediate compartment 1)
- NAP1L1 (nucleosome assembly protein 1 like 1)
- FBXL17 (F-box and leucine rich repeat protein 17)
- RANBP2 (RAN binding protein 2)
- N4BP2L2 (NEDD4 binding protein 2 like 2)
- PLAUR (plasminogen activator, urokinase receptor)
- XPC (XPC complex subunit, DNA damage recognition and repair factor)
- TACC2 (transforming acidic coiled-coil containing protein 2)
- DERA (deoxyribose-phosphate aldolase)
- RABGAP1L (RAB GTPase activating protein 1 like)
- LRP6 (LDL receptor related protein 6)
- FNBP4 (formin binding protein 4)
- POF1B (POF1B actin binding protein)
- MECOM (MDS1 and EVI1 complex locus)

Decreased expression (100):
MUC6, GAPDH, NDRG1, MUC5AC, GPRC5A, EZR, TMSB10, HSP90B1, HSP90AA1, ERO1A, FLNB, S100A6, RPS6, ITGA6, NPSR1, ESYT2, CEMIP, FAM13A, AGAP1, SERPINB1, PKM, PPARG, RPLP1, TRIO, LOC112694756,
KRT18, PRELID2, MT2A, ANXA1, ERC2, KRT19, RALGPS2, LMNA, PITPNC1, RPL37, IQGAP1, ITGB4, POTEF, FOS, CCNY, KTN1, FOSL1, VEGFA, HMGA1, TEAD1, MUC5B, SLC25A5, GREB1L, WDR45B, ATP5F1B,
FTL, MGAT5, RPS19, HILPDA, LMO7, EMP1, HMGB1, LDHA, MAML2, FBXO11, SYNE2, YWHAZ, AGR2, DIAPH3, EGFR, ANXA2, DIAPH2, ZNF292, CENPF, MXI1, ATF4, JARID2, PARD3, ARHGAP6, YBX1,
RPL13A, FNBP1L, SVIL, HSPD1, DENND1A, FHIP1A, RPS6KA5, KDM2A, EEF2, RAD51B, CA12, SMC4, ASAP2, DIP2B, S100A14, RPL27A, DNM2, LIMCH1, PPDPF, STK39, RPLP0, RPL7A, GBE1, SEPTIN7, UBA6
